Organism: Homo sapiens
Source: Harmonizome dataset NIBR DRUG-seq U2OS MoA Box Gene Expression Profiles
Set type: drug perturbation
Association: gene-drug perturbation associations by differential expression of gene following drug perturbation
Measurement: gene expression by RNA-seq

Increased expression (64):
RPS14, RPLP1, COX8A, NDUFB7, UBB, HSPB1, NAA38, NDUFB10, LGALS1, RPL18, PSMB6, NDUFA11, RPS26, NDUFAF8, RPS3, ATOX1, C19orf33, S100A6, BLVRB, POLR2J, TIMM17B, RPL8, LAGE3, LSM7, MZT2B,
RPS9, UBC, RPS15, PSMC3, RPL36, COX6B1, RPL35, GSTP1, TBCB, S100A9, SELENOM, TIMP1, NDUFB9, UQCC3, MICOS13, ELOB, BLOC1S1, MRPL14, GADD45GIP1, VPS28, RPS19, S100A2, CCNI, NDUFA2, LAMTOR4,
LMNA, MRPL41, HIGD2A, C12orf57, RPS5, FES, BUD31, NDUFS8, A1BG, METTL26, ECI1, RPP21, SDF2L1, FAM50A

Decreased expression (1):
RAD21

Gene set: AC-17-PI61_0.1uM
Dose=0.1uM, Papaverine, Phosphodiesterase PDE10A Inhibitors targeting PDE4C, PDE10A, ENPP6 (Novartis, 4680)
Link: https://pubchem.ncbi.nlm.nih.gov/compound/4680
